Organism: Homo sapiens
Source: KEA3, L1000FWD kinase drug targets library
Content: genes that change under drugs that target the kinase (L1000)

Genes (459):
ABAT, ABCC4, ACTN1, ADD3, ADGRF5, ADGRL4, AGR2, AGT, AHNAK, AIDA, AKR1C2, ALDH3A2, ALG5, AMFR, AMIGO2, AMPH, ANXA1, ANXA3, ANXA4, AP3D1, APBB2, APOC1, APOE, AQP1, AREG,
ARHGAP26, ARHGAP29, ARHGEF18, ARPP19, ASPN, ASXL2, ATAD2, ATP10D, ATP11B, ATP1A1, ATP6V0E1, ATP6V1D, BAD, BCL2A1, BEX1, BEX4, BGN, BICC1, BLVRB, BTG1, BTN3A2, CALCRL, CAMP, CAP2, CAST,
CCL20, CCN2, CCND1, CCND2, CCNE2, CD14, CD163, CD1E, CD36, CD93, CDC27, CDH1, CDH2, CEACAM5, CEACAM6, CGA, CHAC1, CHI3L1, CHIT1, CKS2, CLEC5A, CLU, COL10A1, COL1A1, COL3A1,
COL6A1, COL9A2, CPA3, CPVL, CREB1, CRIP1, CRIP2, CRK, CRYBG1, CSPG4, CSTA, CTSB, CTSZ, CXCL13, CXCL8, CXCL9, CYBB, CYCS, CYP11A1, CYP1B1, CYP26B1, CYP51A1, CYTL1, DAB2, DACH1,
DDX3Y, DEFB1, DEGS1, DERA, DES, DLK1, DNAJA1, DNTT, DUOX2, DUSP1, DUSP2, DUSP6, EHBP1, EIF1AY, EIF5A, ENC1, ENG, ENY2, EPS8L2, EPYC, ERGIC2, ESR1, EYA2, EZR, FAIM,
FAM3C, FBN1, FBN2, FBXL12, FBXO11, FBXO28, FCER1G, FCGBP, FCGR3B, FGFR1, FGFR3, FLG, FOLR1, FOSB, FOXG1, FPGS, FSTL1, FUT8, FXYD2, FXYD3, G3BP1, GAD1, GAL, GALNT1, GATM,
GCA, GIMAP6, GJA1, GLT8D2, GLUL, GNAL, GNG11, GNLY, GOLM1, GPM6B, GPX2, GPX7, GRB14, GRB7, GSTA4, GSTM3, GUCY1A1, GUK1, GYG1, H1-0, HACD3, HADHA, HBB, HCK, HEG1,
HHEX, HLA-B, HLA-C, HLA-DQA1, HLA-DQB1, HLA-F, HLA-G, HMG20B, HNRNPA0, HNRNPH1, HNRNPL, HOPX, HSD17B2, HSP90AA1, HSP90AB1, HSPA4L, HSPA8, HTATIP2, IDI1, IDO1, IGF1, IGFBP2, IGFBP5, IGLV3-19, IKZF1,
IL17RB, IL1R1, IL1RN, IL6, IL6ST, IL7R, IRF7, ISG15, ITGAM, ITGB2, ITGBL1, JAG1, KCND3, KCNMA1, KCTD12, KDM5D, KLF4, KLK11, KMO, KRT15, KRT18, LAMA4, LAMP3, LBH, LCK,
LCN2, LDHB, LGALS1, LIMCH1, LMNA, LOX, LRRN3, LTBP1, LTF, LYZ, MAFF, MAL, MAP4, MAP4K4, MAP7, MAPT, MARCKS, MATN2, MBD2, MDK, MDN1, ME2, MEIS2, MFAP2, MFAP5,
MGAM, MGLL, MICU2, MMP12, MMP9, MNAT1, MRPL57, MSLN, MSMO1, MSRB2, MT1M, MTERF3, MTF2, MUC5B, MX2, MYBPC1, N4BP2L2, NBEA, NCAM1, NEBL, NIBAN1, NID2, NKG7, NNMT, NQO1,
NR3C1, NRCAM, NT5E, NVL, OAS1, OAS2, OLFM4, OPN3, PALLD, PAPSS2, PARM1, PCLAF, PCP4, PDE8B, PDIA4, PDZRN3, PEG10, PEG3, PELI1, PFKFB3, PGLYRP1, PHC1, PHIP, PIEZO1, PIEZO2,
PIK3CA, PIK3R1, PLA1A, PLA2G4A, PLAC8, PLN, PLOD2, PLSCR3, PMP2, PODXL, PON2, POSTN, POU2AF1, PPAT, PPIC, PPOX, PPP1R15A, PRKAR2B, PRRC2C, PSMB8, PSMB9, PSMF1, PSTPIP2, PWP1, RABGAP1L,
RAD23B, RAD51C, RAMP3, RAPGEF2, RBBP7, RBFOX1, RBPMS, RECK, RFC3, RFX5, RIDA, RIPK4, RNF130, RNH1, ROBO1, RPL27A, RPL38, RPS11, RRAS2, RUNX3, S100A14, S100A7, S100A8, S100A9, S100P,
SACS, SASH3, SCD, SCGB2A1, SCGB2A2, SEC14L2, SEPTIN6, SERINC5, SERPINB1, SERTAD2, SFRP4, SGCB, SH2B3, SI, SLAMF8, SLC16A3, SLC1A1, SLC20A1, SLC24A3, SLC26A2, SLC27A2, SLC2A10, SLC38A2, SLC39A8, SLC3A1,
SLC47A1, SLC6A14, SMC1A, SNAI2, SORBS1, SORD, SOX9, SP110, SPARC, SPARCL1, SPON1, SPRED2, SPRR1B, SPRY4, SPTBN1, SPTSSA, SQOR, SRGN, SRPX, ST13, STAP1, STAR, STAT1, STC2, STEAP3,
STK3, STOM, STS, SUB1, SVIL, SWAP70, TAGLN, TAGLN2, TBC1D1, TBL1X, TBX3, TCAF1, TCF4, TCF7L2, TCTA, TECR, TESC, TFF3, THBD, THY1, TIMM9, TLCD3A, TLR4, TLR7, TMEM158,
TNFAIP3, TNFRSF11B, TNNT1, TOMM20, TOR1A, TPM4, TPPP3, TREM1, TRIB1, TRIB2, TRIM16, TRPS1, TSPAN12, TUBB2A, TXNIP, TXNL1, TYROBP, UFM1, UGT2B28, UQCR11, VCAN, VSIG4, WDR26, WDR7, WEE1,
WIF1, XPNPEP1, YAP1, YBX3, ZEB1, ZIC1, ZMYND8, ZNF274, ZNF292

Set: AKT1 CPC011 PC3 6H:BRD-K04710043-001-14-5:10
